# pentoxyverine-1268

Organism: Homo sapiens
Source: Harmonizome dataset CMAP Signatures of Differentially Expressed Genes for Small Molecules
Set type: small molecule perturbation
Association: gene-small molecule associations by differential expression of gene following small molecule perturbation
Measurement: gene expression by microarray

Increased expression (100):
TTC38 RETREG1 TAFAZZIN CACNB3 IRF5 PLCG2 TMEM63A CACNB1 SFTPB TRAM2 PROS1 OAS2 CASP10 HSPA4 TSPOAP1 HK2 TMT1A HSF1 TBX19 ACOX3 PVT1 PTAFR TRADD DDAH2 ZNF354A
COX4I1 C1RL MAOA CINP SPOCK3 RTL8A PLK3 MAP2K7 ARFGAP1 COLQ COMT RSPH14 NPIPB15 TCF7L2 CRABP2 TGFBR3 EXT1 ZNF277 CDC42BPA TIMM50 FOXO4 SRRT SCAND2P BIN1 SAFB
SLC12A8 ZNF493 APBA3 STAG3L4 TAS2R1 TNFRSF12A ZMIZ2 YIPF2 HEATR6 SEPHS1 GTF3C5 FST IL3RA NUMA1 POLR2A BRF1 MINDY3 LSM14B TMCC1 SAP30L CISH DALRD3 CDADC1 SPN PPFIA3
TIMP2 MTRF1L IVD MYO1C NPPA EML3 MUL1 ZNF500 PPP3CC NFAT5 PHC1 PARP3 HRH1 RRP1B H2AX SUGP1 CAPN5 TSPAN13 ELP6 OPA3 JRK SPAG4 FAM3A MRM1 MRTFA

Decreased expression (99):
ABHD17B ABHD3 ADAM10 ANO10 ANTKMT ANXA3 ARG1 ARHGAP10 ATAD2 ATG14 ATP6V0E2 B3GNT2 BCAT1 BRIP1 C5orf15 CASD1 CCL20 CD38 CD3D CLDND1 CMAS CORO1C CPOX CRTAP CWF19L1
DNAJB4 DPY19L2P2 DYM ECD EIF2S3 ERN2 EXOC5 GCH1 GLTP GNL1 GOLGA1 GOLGA8B GUF1 HMGB3P1 HP INPP5F JMJD1C KAT2A KDM5C KLHL12 LGR4 LMAN1 LSP1 MANEA MAP3K2
METTL8 MGAT4A MON1B MYL5 MYO5C N4BP2L2-IT2 NIPSNAP3B NMD3 NRAS PARG PJA1 PRPF39 PSAT1 RAB8B RBM7 RFNG RIDA RNF146 RNF19A RNFT1 SAMD9 SLC25A40 SLC29A3 SLC2A6 SLC31A2
SLC44A1 SPATS2 SRBD1 SRD5A3 SSR3 STX17 SUPT3H TAF4B TET3 TLR1 TM6SF1 TMEM230 TPST1 TTC33 UBE2NL USP5 YJU2 ZMYM1 ZNF223 ZNF227 ZNF280D ZNF37BP ZNF701 ZW10
